HIF1A (DataSet_01_87)
Homo sapiens, KnockTF

Method: differential expression after knockdown or knockout of a transcription factor or cofactor; direction is not given

Most changed genes, in the source's order (499):
CA9, COXFA4L2, SNRNP25, TMEM45A, LOX, ENO2, RNF183, DPYSL4, NOL3, GPR146, ISOC1, PFKFB4, CSRP2, KCTD20, PPP1R3C, ALDOC, INSIG2, HSP90AA1, ANKRD37, POFUT4, ADM, CCN5, SPRYD3, SPAG4, DHRS13,
DDAH1, UBE2E2, C17orf58, MAPK9, GBE1, TRIP13, STRADB, RIMKLA, ZNF395, FEN1, UPK1A, STC1, EPHA2, DDX41, ABCC3, FAM3C, BNIP3, FOXD1, GYS1, CDCA7L, CKB, TAF9B, FBXO21, CENPB, BNIP3L,
AGK, ANKZF1, TNFRSF12A, LRP1, B3GNT4, ANG, MAPRE1, JAG2, PHLPP2, CORO1C, IGFBP3, THAP8, SLC20A1, CROT, SYDE1, HDHD5, TRAPPC14, P4HA2, TXNIP, WDR54, NDRG1, MT1X, VKORC1, RRAGD, OPN3,
PRELID2, MMEL1, PGM1, SLC6A8, DLX2, NUTF2, MTFP1, NFYC, SLC43A2, ZSWIM5, MKNK2, POLE3, HAGH, GCHFR, PGK1, RNASE4, ARHGDIB, CNNM3, DOK7, TGM2, CSTPP1, EGLN1, SH3GL3, PLIN2, ATG9A,
AEN, OLFML3, SEPTIN2, NCEH1, CCNG2, RASD1, EGLN3, PTPRN, CABIN1, ZNF511, DRG2, SLC2A6, EHD2, SOCS2, PLOD2, FGFRL1, HMGCS1, PCP4, EHD1, RAB22A, ANXA3, NXPH4, ENOSF1, DKK1, MPRIP,
MAP3K5, MXI1, AP2B1, PEX11A, ABCC5, SLC35D2, TGFBI, SET, PHLDA1, SLC25A24, PIGA, STBD1, GFM1, GDI2, HEY1, IL17C, ACTA2, CDA, HSF4, TFPI2, P2RY11, NUP85, UCHL5, STX3, ASCL2,
CHUK, DNAJB2, CADM1, BIK, RAB37, DENND5A, ISM2, PPP2R5B, CLDN9, MUC1, NEBL, ETNK2, GPI, ADAM19, DPCD, ACO1, PODXL, BCKDK, ATXN1, PLOD1, HK2, HACL2, COXFA4L3, EIF4E, TLCD3A,
MKI67, FGD5, MPI, HOXA13, TPK1, HOXA5, IVNS1ABP, ABTB2, BTG2, FBXL8, PLAGL2, H2BC5, PACSIN1, AKTIP, RECQL4, ADAP2, XKR8, PDGFB, LGALS1, PPME1, YRDC, YEATS2, ABCG1, TEF, TTLL12,
PDK3, SMAP1, ACOX2, C3orf52, ABCB6, CAPN2, BCKDHA, PIP4K2C, DDIT4, DUSP5, BMP6, CXCR4, HBEGF, TRIM47, PTK2, SLC35E3, RBPJ, CPEB3, FOSL2, RAB32, MPV17L2, HABP4, HIGD1A, BSPRY, GCSH,
PPARG, ARHGEF10, DIPK2A, LCP1, C11orf68, DDX50, DSN1, ROPN1L, CAMK2N1, CYP1A1, KRT81, SPIN1, TFF3, BTBD1, ZNF331, TMPRSS2, SERGEF, RAB3A, ARID3B, NSF, ZYX, VLDLR, NFKBIA, DEGS2, SPRED2,
DNASE1L2, SGPL1, RCOR2, GNPDA1, MGLL, ARRDC4, SLC22A23, USP28, MT1H, H2AC18, KIAA2013, RAD54L, TPI1, CDC50B, RPS6KL1, SMAD3, CYRIB, CORO7, CASTOR3P, VGLL4, XPR1, PIGH, SYT12, PAM, HOXC13,
GDF15, CSPG5, FAM89A, CA5B, ELOVL4, SLC25A33, GOLPH3L, SLC25A30, RAVER1, CORO1A, EPO, SRSF4, WIPI1, PER1, SUSD3, SLC25A1, LYSMD2, ARL8B, SLC2A10, KHSRP, ALKBH5, NGLY1, SLC5A6, ZIC2, SYVN1,
PRSS22, OXSM, SLC27A3, OLFML2A, PIGX, DPYSL2, ETV5, CBFB, CCNG1, LAMC2, TMEM39B, NFKBIE, TNFAIP2, RNF208, LONP1, MICAL2, BRI3BP, YWHAH, SMYD3, ECE2, ZNF680, OCIAD2, SERINC2, RHOD, AKR1B10,
KIAA1549, EIF2S1, DNASE1, ACOT7, ITGA2, TRIB1, PPAN, C8orf33, TIMP3, LAMC1, NARF, HSPB8, IRF1, TLE6, ASL, RNF5, SMAP2, WASF3, FERMT2, IL34, NAT10, DHRS3, SH3D19, ATP5MK, GFPT2,
UBP1, IGFBP6, INSIG1, TRIT1, SNCG, MAPK7, AK4, RPS27L, PEX3, RAB11FIP5, SURF6, FKBP5, XPNPEP1, GPR37L1, RBM4B, FOXJ2, CRYL1, SCNN1B, TOP6BL, DOLK, ZBTB25, RPL7, APBB3, EFNB3, NRBF2,
AKAP8, STAT3, AIG1, TELO2, GBA2, QPCT, AGFG1, GLIPR1, MFSD1, MANBA, USP37, PCDH1, DUSP16, NKX3-1, CGNL1, ASCL1, MCFD2, SERTAD2, HSD3B7, MPZL2, LARP6, AKIRIN1, GPT2, PBX3, LOXL4,
KIF2A, SLC25A44, EDEM1, KLC2, SCYL2, UXS1, CST6, GLRX, CDK2AP2, MEAF6, SESN2, RMC1, PFKL, SQOR, MAP3K14, OSGIN1, IFNGR1, HES1, EPS15, TBL2, GDPD3, CHST14, LONRF2, H2BC6, SLC48A1,
TMTC2, ECSIT, BZW2, TMEM158, SLC25A25, PIK3IP1, KNTC1, NCF2, LTV1, MX2, THRB, DNAJC25-GNG10, RNFT1, HADH, TMEM18, LOC81691, MON1A, ECT2, ZDHHC12, SPATA18, TLN1, MIX23, SLC38A9, GCNT1, SPRED1,
TRMU, AQP3, H3C4, STK3, CHSY1, RAB21, DRAM1, MCM2, RIOX1, CRCT1, PGAM1, H2AC20, RPL28, ODF2, SH3RF1, DERA, PRAG1, RAPGEF2, H2BC8, SLC16A9, CARD10, MINDY1, CDCA7, DOCK7, B3GNT3,
LPCAT3, SETBP1, NPC1, RRM2B, DNAJC10, NFE2L1, PRDM16, ABCC2, C1QBP, SERPINF2, CRTAP, KCNF1, TRAPPC4, SLC25A13, STX1A, P2RY6, FNTB, E2F7, PIAS2, TARS3, CLASP1, HLA-DRB5, RAB11FIP2, SPRING1
